Set: CRCGN010_HEPG2_24H:E20
Species: Homo sapiens
Database: Harmonizome dataset Carcinogenome Chemical Perturbation Carcinogenicity Signatures
Description: n-nitrosopiperidine 19.9 um perturbation at 24 h in HEPG2 (Carcinogenome)
Set type: small molecule perturbation
Association: gene-small molecule perturbation associations by differential expression of gene following small molecule perturbation
Measurement: gene expression by L1000 assay

Increased expression (25):
- P4HTM (prolyl 4-hydroxylase, transmembrane)
- MAP7 (microtubule associated protein 7)
- RELB (RELB proto-oncogene, NF-kB subunit)
- BPHL (biphenyl hydrolase like)
- ATP11B (ATPase phospholipid transporting 11B (putative))
- CSK (C-terminal Src kinase)
- SQOR (sulfide quinone oxidoreductase)
- CXCL2 (C-X-C motif chemokine ligand 2)
- CYCS (cytochrome c, somatic)
- SATB1 (SATB homeobox 1)
- DENND2D (DENN domain containing 2D)
- NOTCH1 (notch receptor 1)
- PPARG (peroxisome proliferator activated receptor gamma)
- RRS1 (regulator of ribosome synthesis 1)
- UBQLN2 (ubiquilin 2)
- SNAP25 (synaptosome associated protein 25)
- MLLT11 (MLLT11 transcription factor 7 cofactor)
- PRR15L (proline rich 15 like)
- ADAM10 (ADAM metallopeptidase domain 10)
- COPS7A (COP9 signalosome subunit 7A)
- MEST (mesoderm specific transcript)
- LIN37 (lin-37 DREAM MuvB core complex component)
- VGLL4 (vestigial like family member 4)
- DDX42 (DEAD-box helicase 42)
- SSBP2 (single stranded DNA binding protein 2)

Decreased expression (31):
- PCNA (proliferating cell nuclear antigen)
- LDHD (lactate dehydrogenase D)
- CHMP4B (charged multivesicular body protein 4B)
- ZNF586 (zinc finger protein 586)
- CCNB2 (cyclin B2)
- OXA1L (OXA1L mitochondrial inner membrane insertase)
- C2CD5 (C2 calcium dependent domain containing 5)
- ST6GALNAC2 (ST6 N-acetylgalactosaminide alpha-2,6-sialyltransferase 2)
- HACD3 (3-hydroxyacyl-CoA dehydratase 3)
- CDC20 (cell division cycle 20)
- ZW10 (zw10 kinetochore protein)
- PLEKHJ1 (pleckstrin homology domain containing J1)
- ADI1 (acireductone dioxygenase 1)
- IDH1 (isocitrate dehydrogenase (NADP(+)) 1)
- CCDC86 (coiled-coil domain containing 86)
- IARS2 (isoleucyl-tRNA synthetase 2, mitochondrial)
- ITGAE (integrin subunit alpha E)
- GOLT1B (golgi transport 1B)
- ACAA1 (acetyl-CoA acyltransferase 1)
- PCCB (propionyl-CoA carboxylase subunit beta)
- GPD1L (glycerol-3-phosphate dehydrogenase 1 like)
- SLC25A13 (solute carrier family 25 member 13)
- TECR (trans-2,3-enoyl-CoA reductase)
- ALDH1A1 (aldehyde dehydrogenase 1 family member A1)
- SUPV3L1 (Suv3 like RNA helicase)
- MAPK13 (mitogen-activated protein kinase 13)
- DACT1 (dishevelled binding antagonist of beta catenin 1)
- TLR4 (toll like receptor 4)
- FOXF1 (forkhead box F1)
- CCDC68 (coiled-coil domain containing 68)
- CCNH (cyclin H)
